BRD-K07303502_Arachidonyl trifluoro-methyl ketone_MDST8_6.0_h_80.0_um
Homo sapiens, Harmonizome dataset LINCS L1000 CMAP Signatures of Differentially Expressed Genes for Small Molecules

Set type: small molecule perturbation
Association: gene-small molecule associations by differential expression of gene following small molecule perturbation
Measurement: gene expression by L1000 assay

Increased expression (150):
DNAJB1, ARHGEF2, PMAIP1, HSPD1, XBP1, ST13, GAREM1, IL1R1, ATF3, GMPR, FAR2, TARS1, CPM, HSP90AB1, MME, ITGAM, PTN, DUSP1, ME2, ABHD4, STC2, CD300A, NUPR1, S100P, DDIT3,
FTH1, NFIL3, FHOD3, EPB41L3, RYBP, SLC38A1, HERPUD1, MAP7, LIMS1, PPP1R15A, TMC5, HSPH1, TRIB3, ACBD3, VTCN1, RGCC, SLC3A2, MAFF, CD55, HMGCS1, CADM1, IFRD1, TPD52L2, UAP1, NPC1,
HSPA1A, NR4A2, MEF2C, RET, QPRT, GPM6B, CRYAB, DLK1, TSPYL5, TGIF1, DDIT4, CCDC92, CXCL8, HSPA5, HSPA9, SERPINH1, STXBP6, EIF5A, GAB2, ASNS, GULP1, GDF15, BCL2L13, PTGS1, HMOX1,
GARS1, PTER, ZNF165, ATF4, INSIG1, TSC22D3, SLC26A2, CHMP1B, GLRX, MAN1A1, PTGS2, EGFR, HSPB8, COBL, ABCG1, HEPH, FABP7, TSPAN8, HSPA8, GADD45A, TGFBI, RIOK3, BAMBI, FMOD, H2BC8,
CSRP2, RABGAP1L, CHORDC1, MT1M, MLLT11, 1060P11.3, EPAS1, KLHL24, CLDN10, MTHFD2, RHOB, ALOX15B, JAM3, TNFAIP6, ATP2C1, ME1, HSPA6, KDM5A, NEAT1, BAG3, C5AR1, UPP1, CLIC4, DNAJB4, ITM2C,
PAGE4, FADS2, CHI3L1, ABL1, HTATIP2, FCGR3B, VWA5A, IGF1R, PROM1, NEFH, SLC7A11, SLC7A5, BIN1, SAT1, TSPAN13, EAPP, TXNIP, PXDN, NPTX2, SCGB1D2, SPON2, RGS2, MAP1LC3B, EXPH5, HSPE1

Decreased expression (78):
- ACACB (acetyl-CoA carboxylase beta)
- ADH1B (alcohol dehydrogenase 1B (class I), beta polypeptide)
- ADIPOQ (adiponectin, C1Q and collagen domain containing)
- AIM2 (absent in melanoma 2)
- AKAP1 (A-kinase anchoring protein 1)
- AKR1B10 (aldo-keto reductase family 1 member B10)
- CCL2 (C-C motif chemokine ligand 2)
- CCN1 (cellular communication network factor 1)
- CCNA2 (cyclin A2)
- CCNB2 (cyclin B2)
- CCNE2 (cyclin E2)
- CCNF (cyclin F)
- CDC25A (cell division cycle 25A)
- CDCA4 (cell division cycle associated 4)
- CDCA8 (cell division cycle associated 8)
- CENPA (centromere protein A)
- CTPS1 (CTP synthase 1)
- CXCL10 (C-X-C motif chemokine ligand 10)
- CXCL14 (C-X-C motif chemokine ligand 14)
- CXCL9 (C-X-C motif chemokine ligand 9)
- DDX3Y (DEAD-box helicase 3 Y-linked)
- ELK3 (ETS transcription factor ELK3)
- EPB41L4B (erythrocyte membrane protein band 4.1 like 4B)
- EREG (epiregulin)
- FABP4 (fatty acid binding protein 4)
- GARRE1 (granule associated Rac and RHOG effector 1)
- GBP1 (guanylate binding protein 1)
- GINS1 (GINS complex subunit 1)
- GNAS (GNAS complex locus)
- GOLGA8A (golgin A8 family member A)
- GOLGA8B (golgin A8 family member B)
- GRB14 (growth factor receptor bound protein 14)
- GRWD1 (glutamate rich WD repeat containing 1)
- HEG1 (heart development protein with EGF like domains 1)
- HPGD (15-hydroxyprostaglandin dehydrogenase)
- IFI44L (interferon induced protein 44 like)
- IL1B (interleukin 1 beta)
- KANK1 (KN motif and ankyrin repeat domains 1)
- KIF2C (kinesin family member 2C)
- KPNA2 (karyopherin subunit alpha 2)
- KYNU (kynureninase)
- LMNB1 (lamin B1)
- MARCKSL1 (MARCKS like 1)
- MCM4 (minichromosome maintenance complex component 4)
- MSL1 (MSL complex subunit 1)
- MST1L (macrophage stimulating 1 like (pseudogene))
- MX2 (MX dynamin like GTPase 2)
- MYCBP (MYC binding protein)
- NFKBIA (NFKB inhibitor alpha)
- OBSL1 (obscurin like cytoskeletal adaptor 1)
- OPHN1 (oligophrenin 1)
- OXTR (oxytocin receptor)
- PCNA (proliferating cell nuclear antigen)
- PEBP1 (phosphatidylethanolamine binding protein 1)
- PI3 (peptidase inhibitor 3)
- PLIN1 (perilipin 1)
- PLK1 (polo like kinase 1)
- POLG2 (DNA polymerase gamma 2, accessory subunit)
- POSTN (periostin)
- PTTG1 (PTTG1 regulator of sister chromatid separation, securin)
- RFTN1 (raftlin, lipid raft linker 1)
- RPS26 (ribosomal protein S26)
- RRM2 (ribonucleotide reductase regulatory subunit M2)
- RRS1 (regulator of ribosome synthesis 1)
- SCD5 (stearoyl-CoA desaturase 5)
- SOX2 (SRY-box transcription factor 2)
- ST3GAL5 (ST3 beta-galactoside alpha-2,3-sialyltransferase 5)
- SUV39H1 (SUV39H1 histone lysine methyltransferase)
- TCN1 (transcobalamin 1)
- TGFBR2 (transforming growth factor beta receptor 2)
- TIMP4 (TIMP metallopeptidase inhibitor 4)
- TM4SF1 (transmembrane 4 L six family member 1)
- TOP2A (DNA topoisomerase II alpha)
- UBE2C (ubiquitin conjugating enzyme E2 C)
- UPK1B (uroplakin 1B)
- VSNL1 (visinin like 1)
- WEE1 (WEE1 G2 checkpoint kinase)
- ZNF512B (zinc finger protein 512B)
